Gene set: GSE196699_7_v_3_prdm16_mouse
Species: Mus musculus (genes given as human orthologs)
Database: Harmonizome dataset RummaGEO Gene Perturbation Signatures
Description: wt+shscr+camp inguinal white adipoctyes mrna rep. strain c57bl/6 wild type perturbation scramble shrna 3' 5' cyclic amp adipocytes vs prdm16 ko+shappbp2+camp inguinal white adipoctyes mrna rep. strain c57bl/6 knockout perturbation appbp2 shrna 3' 5' cyclic amp adipocytes (RummaGEO, )
Study: GSE196699
Link: https://rummageo.com/term-search?q=GSE196699
Set type: gene perturbation
Association: gene-gene perturbation associations by differential expression of genes across RNA-seq samples from NCBI GEO
Measurement: gene expression by RNA-seq

Increased expression (902):
WDPCP PTGS2 NUP160 ADAMTS5 SERPINE1 IFIT2 CLCN7 PLAU LYPD5 MYLK GOSR1 SLC48A1 GLB1 PLA1A ARHGEF39 PDGFD APOBEC1 PSRC1 COL12A1 ASAP2 LPIN1 KIF11 TP53INP1 CEP170B PARM1
CACNB4 TMEM185A PCSK1 HTRA3 LATS2 PHKA2 PRKX SMPD1 ZHX3 ADORA2A CLEC14A GNS DAB2IP INPP1 SRPX PDE8B OMD SMOC2 BEND5 PIERCE1 UNC93B1 DDHD1 PSME4 DIAPH2 SRXN1
UNC13A VCAM1 CAB39L DUSP14 DNMBP CERCAM TP53BP1 CMPK2 FMO2 PI15 SPTAN1 KIRREL1 PDLIM5 CAB39 IL33 PEA15 FZD1 HMOX1 PTGER4 THBS1 PANK3 MPRIP TMEM63B TIPARP TRIB2
EFEMP1 UBXN4 CYTH3 IL4R CNOT12 PALM NHSL1 ARHGAP42 MTMR3 YIPF3 REPS2 LIPH LITAF BARX2 TMED10 PIGS COA5 GNAI2 SLC10A6 NCK2 CPPED1 NBR1 IRAK3 CTSA ITGBL1
SSH2 WASHC5 LLGL1 IGFBP3 SERINC3 SELENOP CERT1 CDIP1 MYCBP2 RNASE4 WDR35 ECRG4 GAK STAT3 WIPI1 NUAK2 HSPH1 JAM2 SLC6A8 GSTT1 CSMD1 BDKRB2 FZD5 RNF13 PNRC2
SMARCD2 FBXL7 CUX1 GALR2 LOX AEBP1 NRG1 CIP2A SQSTM1 PRKG2 IRS1 BCL2L1 PCSK5 CD55 LRP4 MYADM CKAP5 PRKCI CCDC9B TBCEL STX7 IFIH1 MBNL3 FGF10 GLMP
ZFAND5 ARNT NDST2 CDK1 CELF1 HMGA2 HSD17B12 SIDT2 GDPD2 TUBGCP4 PRRG4 CKMT1B GPNMB F2R SULF2 CREM VAPB GNG12 NACC2 ZFYVE19 LRRFIP1 CCNYL1 MAN1A1 BOC AP3S1
CLEC1A ALPL TPP2 BRPF3 LDLR PTP4A1 SC5D TMEM106A WWP1 UPK3B HIPK3 ATP6AP1 IGFBP5 AHCYL2 CSNK2A1 TCP11L1 PLPBP EPRS1 ALS2 OAS3 PLTP CALR PLEKHA3 LRRFIP2 NEO1
CMTM4 CD24 ARPC3 YWHAB DUSP10 NFE2L2 MACF1 TNFRSF1A PMPCA TGFBRAP1 HSPA4 AKAP12 CDC40 IL13RA2 RRAGC TINAGL1 OSBPL8 NR4A3 RHBDF2 NAB1 DDR2 REEP3 PPP6C RRM2 CSF1R
IL1RN SAMD5 NPL STK40 ARHGAP29 EMC3 RGS7BP TUT7 SPON2 DYRK1A MTPN DAP TMEM140 VEGFC ITM2B DNAJB12 SETD7 DDB1 TRAK2 TMUB2 EHD4 BBX ZBTB4 MDGA2 LOXL4
LPL TBC1D8B FAM107B ANKRD52 SCARB1 KCTD20 CHRDL1 RNF128 PLEKHO2 PRNP FLRT2 STT3B AGT SYDE1 TNRC6C RGL1 DPEP1 CRYAB CCNG1 RNF217 ASS1 MFAP5 EXOC4 RFNG NATD1
POSTN PPM1H GRIA4 PLEKHG6 ACOT9 TM9SF1 GPR137B TMEM45A LYN CD109 GLUL EIF2B1 MTMR10 SEMA6D PDE4D MADD ARL5A KDR MFSD1 GPALPP1 HAVCR2 ABCA1 EFNB2 FBN1 FBXO47
MAPKAPK3 GNA13 JADE2 TANC1 SPOCK2 SCN1B THBD ANXA4 LRP10 UAP1 TP53INP2 NAALAD2 SAMHD1 PRG4 PPEF1 LRRC49 HIBCH ADGRD1 GASK1B NAMPT MEDAG SUSD6 FGFR2 SNX13 IDI1
OS9 SASH1 TGFBR3 FNIP2 PRPS2 FMO1 CRIP2 NPEPL1 ENTPD7 VPS26A MED22 RELL1 LGR6 MR1 SH3BP5 TET2 PRCP SRGN GPRC5A STAM PLA2R1 TMEM156 CDC25B TNFAIP2 BRWD3
LRCH3 WBP2 GPAM SPAG9 SLC52A3 SACM1L XDH TDRP SDCBP NEURL1 PLSCR2 NUCB1 ADD3 CDS2 SCRN3 SLC25A25 CA5B PDCD6IP DDR1 ANKRD44 SNTA1 NSDHL PKP2 SPP1 PRDX5
MMP11 SLC25A37 VPS33A KIF3B FAM234A STX2 SEMA3C BEX3 MAN1B1 VIM DNAJB6 SPTLC2 LAMA5 SLC18A1 DCBLD1 ELL2 SP100 CCND3 BRINP3 CEP85L NCOA3 GPRC5B ATG9B MTMR1 VPS41
LARP4B ZCCHC2 SEC14L1 EPB41L3 ELOA ACOX1 ABCA7 MARCHF7 DHX40 TUBB4B ARL5B FAM168A COL7A1 CYP2F1 GPR149 SLC23A2 AP2B1 MAP1A BLCAP FAM161A FADS1 RTN4RL1 KBTBD4 NAPA TXNRD1
HERPUD2 PLK2 ATP7B TMEM87B GBE1 ABCG2 MRC2 GREB1L USP25 SEC61A2 PTCH2 RANBP2 ADAM33 VGLL3 MMP14 GXYLT2 LRRC58 ARID3B GPD2 MLEC SECISBP2L DAB2 DNAJC5 IL1R2 ISYNA1
SPTBN1 CAPN6 SH2B3 GABARAPL1 CCDC80 SYT13 VDR SEMA3D HTATIP2 ANGPT4 SLC43A3 GNPAT ATOSB GPR35 JUP HYCC1 EPHX1 RAB22A PI4K2A CD34 GBA1 ABCC5 PRKAR2A TMEM167A TMEM65
SSH1 SYAP1 RPN2 EFEMP2 NAGLU TPP1 POLH PHKB ABHD5 DCBLD2 CERS6 NAA20 MPP7 APLP2 DMPK ZNFX1 ARFGEF2 HTR2A VPS8 TRAF6 SRC AP1S2 SFRP1 MAMDC2 AP1S3
CTSD LMBRD1 RHOQ HGF REXO1 FBXO3 LAMC2 ATP1B3 OGN TTC39B EBP PDE10A EZR PNPLA8 GSN PAK1 VPS39 UGGT1 TNFSF15 OSER1 RAB14 FAM222B ATP6V0D1 TNFRSF10B ATP6V0E1
DEPTOR GHRL TLR4 GCLC LBP GPR108 DACT1 DHX58 OSBPL1A TMIGD1 CPZ GPR150 ESYT2 MMP15 AFF4 NRCAM CACUL1 ERRFI1 SCARA5 STAR SYBU MID2 MASP1 TMEM245 FASN
CLU TRIM25 EIF4EBP2 DSPP TMEM64 SCG2 KNOP1 MATN2 IPCEF1 GNAS COL6A3 FBXO32 WDTC1 DYNC1I2 GDI2 PTPRQ RAP2A ERCC5 BAZ2A CCDC3 SEC23B MYO1C MKNK2 FGL2 WDR7
PHF20L1 GDA ADGRG2 CRY2 ASAP3 SRGAP1 TDO2 MAN2B1 CA8 MAOA CPS1 MYO10 ASPN NHLRC3 GGTA1 GAD2 ACAD9 GGT5 ZBTB34 GDF10 GREB1 POLQ FAM124A STXBP1 KIF13B
CLASP2 SLC16A1 PAK3 TCN2 PLCL1 TGM2 EMILIN2 PCYT1A LAMA2 ISCU LANCL1 TMBIM4 RAPGEF1 P2RX4 F13A1 LNX1 NPLOC4 CPNE3 DSEL NCLN FMNL2 FGF7 FMN1 LASP1 STAT1
RFK RNF145 MKX C5orf15 MEGF10 ACKR3 PMP22 MOCOS IGF2BP1 MMP13 CTNS DLG1 SPECC1L ZC3H12C PPARD XKR4 TOP1 TMEM127 ATP6V1A SPPL2A PLD3 CD164 GABRA3 ABHD4 MAPRE1
NLRC5 MINDY2 SURF4 TSC1 GAS6 THY1 ECPAS STOM SLC26A11 UNC119B SLC5A7 QKI CSN1S1 TEX264 ARCN1 TMX1 NID2 EMD TSC22D1 EPHB3 NSMAF VPS26C SNAP29 NIPAL1 ALDH2
AMOTL2 LAMP1 GZF1 FNDC3A ACSS2 SGSH ATP6V0A1 OLR1 PLBD2 CCT4 PHAF1 DRAM2 STK4 NPC1 G6PD RASA1 SDC2 TBC1D20 GRAMD1B RTN3 ANKRD12 FUBP3 GPR107 PRSS23 DYNLT3
PGR DSTN ZFYVE1 GRN TSPAN7 NCAPH ADH1C TRPM7 SLC44A3 ITPRIP SPG11 MAP2K4 KIAA0513 SLC12A2 INTS6L CGNL1 ACAP2 MBNL1 SSTR4 ABCD1 A4GALT MOB4 MSMB ERGIC3 DHRS9
FAM177A1 ADGB GASK1A CEMIP2 SEMA3B CHP1 SERINC1 DTX4 NGFR THBS2 LRIG1 ODF2 CD80 GREM2 INTS7 CFAP52 EEA1 REN PTGES CCM2 LAPTM4B VMP1 SNX33 RUSC2 SLC12A4
CCNI CR1L CPE ALDH4A1 ALAS1 CCND1 F8 MROH9 CA13 SNRK WASHC4 REPS1 B4GALT5 RAB7A TOR3A GLTP KIAA0930 CYGB DHCR24 GOLPH3 SLC6A6 IL31RA GPX3 EHBP1 HSD17B7
SETX CCDC152 SPARCL1 NPTN LPCAT3 HEXA MAGI3 ENAH TNXB LYNX1 HOXC13 NYAP2 GRIA3 AHCYL1 RASSF2 TPX2 OSBPL9 SYVN1 STAM2 SLC25A16 DPP7 IGF1 MPP1 ZNF217 ATP6V1B2
TSNAX-DT PYGB PRELP ABCG1 TMEM119 ZWINT CXCL14 COL4A2 FLOT2 TNFRSF1B ZZEF1 SPARC ABTB2 FAH C2CD2 ASTN1 CKB CCNB1 NFKBIZ HELZ2 GPCPD1 SCPEP1 SEC16A RAB31 MEGF9
LIMK2 RHOA PREX2 MMD FECH SLC39A8 RSAD2 FITM2 CYP19A1 TMTC3 SNAP23 SLC30A4 ADAMTS4 SGPL1 FADS2 JADE1 CLTC GRINA ADAM9 TBC1D13 COL4A1 PWWP3B ARL8A ABLIM1 TCHH
PDLIM1 LPAR6 STRN3 BZW1 IDS GPS1 DKK3 VEGFD PLOD2 CTNNA1 PSMF1 SESTD1 NEDD4 APAF1 RNF114 TULP4 ISLR CFAP36 UBE2H PAPPA2 PDK3 KPNA1 PHLDB2 NQO1 ATP11C
CCDC137 MOSPD1 ADAMTS9 PCOLCE2 OXR1 TRIM41 MAPRE2 COL22A1 SLC66A3 PFKFB4 CUBN FLRT3 FLCN KLHL42 PHOSPHO1 PLD4 TYRO3 IMPACT RABGEF1 FUCA2 SLK TOLLIP ATXN3 SNX7 OXCT1
FOLH1 HERC1

Decreased expression (586):
BEGAIN, MPZL1, S100A16, CLIP3, RANBP17, PRDM16, TPM1, NPTXR, KIF26B, MICALL2, CREB3L1, VANGL2, CDK5, NXPE2, CRIM1, IMMT, ALG2, ZBTB1, PENK, MMP19, KDM4A, PLAGL1, KCNAB2, SV2C, EED,
VCL, TBC1D17, HINFP, GNAO1, DMXL2, LMTK3, PCDH19, E2F2, PSPH, CHD7, CHEK1, GPR162, OLFML2A, CEBPA, ZYG11A, DDX17, YEATS4, XNDC1N, RTL1, KIF1B, NRAS, TIMELESS, GFPT1, TRIM71, MCRS1,
CHLSN, YBX1, MCC, FAM199X, SLC38A1, INSYN1, SF3B4, TFDP1, CTPS1, MRPS28, SFT2D3, ZDHHC15, PDHB, EDIL3, TRAM1L1, FAM171A2, MIMS1, SUCLG1, C9orf72, H3-4, KCNRG, KCNK3, PANX1, ZNF689, PTPRF,
NXPE4, PLXNC1, BMPER, RASSF8, MAFB, GJD3, STN1, NPTX1, LEMD3, DOC2B, KIF1A, ZNF827, CCND2, MPG, APOE, NPNT, SEMA7A, ELOVL6, FUOM, CCDC102A, CSRNP2, SOX11, RBM22, SLC1A3, ANKRD6,
PCNX1, CLUH, MTSS2, TRIM36, FAM32A, RPUSD3, SIX4, DCHS1, YAE1, EI24, PRKCE, SLC22A23, AK4, EXOSC8, WNT2, TRIM46, CEBPG, CMSS1, GIPC1, APLN, RPLP0, ILF2, PCK2, LRRC55, KIRREL3,
UNC5B, DGKK, EIF5A2, SYNE3, RAB6B, PDXP, TAF1D, TIAM1, ENPP1, TP53, RFTN1, SLC25A23, HAP1, VASH2, ZCWPW1, PSAT1, EPAS1, ANK3, SPATS2L, CCAR2, ANKRD27, ME2, PTN, CPT1B, RPS6KA1,
TSLIG3A, MFAP3L, TSLIG3C, NAV3, PIK3R1, ADAMTS2, SPATA21, NFATC1, RAD23A, SESN3, ERC2, CXADR, PLIN1, CHD1L, EIF4B, TOM1L1, PDCD4, POGK, NSG1, AQP1, HPSE, ICAM1, NETO2, P2RX7, ANKRD13D,
HMCN1, TAC1, PTDSS2, FKBP9, CYTH2, UBA2, LHFPL1, SERPINH1, ALKBH1, ARGLU1, LTBP3, KLHL29, CRABP2, IL13, CFAP74, UFC1, CACNG7, CRLF3, FRG1, SYCE2, EZH2, HOXD8, ANAPC5, TADA3, CCDC110,
IGFBP4, EXOC6, H1-10, AKAP8L, ITGB8, JAK1, NTN1, POPDC2, DEMA1, ACAA1, SELENOW, UCP1, GTF2I, VLDLR, SPATA13, GLCE, RIOX1, ADCY5, PHF23, CPNE7, VGF, IGSF3, AIMP2, MC1R, FNDC1,
AGRN, CYP1B1, PEAR1, PXDN, RCN3, RUNX1, FGF21, IGF2, WNT11, MEX3A, ZDBF2, TIA1, ZMYM3, BACH2, TNFSF11, TTC4, SIX5, FAM221A, MAGI2, ADAMTSL3, ACADM, ITPR1, KLF12, PLA2G3, GTF2IRD1,
PARP1, BAALC, DYSF, XXYLT1, MMP2, FUS, LSP1, ZNF22, DLK1, CISD3, RCOR2, NOCT, NFIB, CLSPN, NBL1, TMCO1, CIDEA, SHMT2, PYCR1, PNMA8B, NOL12, SNX18, TOMM40, PDLIM7, ITPRIPL2,
GGT7, ASNS, OXSR1, DAPK1, SFRP2, UQCRC2, FANCA, SMIM3, WNT5A, ACACB, PRMT2, PPA2, COL15A1, EIF3B, SMYD5, RAP1GAP2, PTPRN, TOP1MT, ACAA2, MAP3K12, C8orf33, CRISPLD2, ZNF606, ZNF12, BCL2L12,
FZD3, MCPH1, NXPH3, TMCO4, SUPT3H, TRO, GCN1, XPNPEP3, CTH, WWC1, H6PD, ITGB3, ARMC9, UCP2, THOC6, FH, LAMA1, RMND5A, SORT1, ZEB1, FSTL1, TMEM267, SYT11, CMBL, PPARGC1B,
FAM3C, NCAPH2, CREG1, CRY1, FANCB, MAML3, ASPNAT, EFNA1, GBX2, CERS4, DARS1, GREM1, TENM3, CHAF1A, GTF3A, P4HA3, LTBP1, ARMC5, RHEBL1, EPHB2, SLC16A10, CDC45, ENO2, COL27A1, DGAT2,
SLC7A3, CUEDC1, JMY, NINJ2, LMO1, EFNA2, PGM2L1, PTPN20, CUL7, CLMB, SUGCT, IDH3A, PCDH7, ARHGEF40, NIN, MYC, PPIC, KRTCAP2, REEP4, TIGD3, VAV3, APPBP2, PPRC1, TARDBP, SLC7A11,
UNG, GCK, THSD7A, EPHX2, SNTB1, USP36, FRRS1L, SIN3B, SOX6, PPARGC1A, PTPRS, ESRP2, PUM3, SIRT6, XRCC5, GPC1, LRP6, AFG3L2, DNHD1, MPHOSPH6, ATP5F1A, TNIK, TRIM2, MIGA2, INO80E,
CNKSR3, PDK4, CORO2B, WDR46, SNAI1, ZNF251, MTHFD2, RRP9, MSLN, TSPAN11, FNDC4, DCLK1, PODXL2, WDR83, SEPTIN3, GKAP1, FBLN1, MICU2, LIFR, NES, B4GALNT1, GAREM2, AUTS2, OSBP, HNRNPR,
FABP4, P2RX3, SEMA4B, PUSL1, POLD1, IGFBP2, MCAM, KMT5C, COL5A3, CDCA7, COX5B, B4GALT1, KLF10, KPNA7, GABRB2, NOP9, MCRIP2, PRR33, ACTA1, UCHL1, COQ8A, TXNDC5, BCL7C, AGGF1, NELFA,
GNB4, ADAMTS17, HLF, PXYLP1, MRPL48, ROBO1, NR2C1, RTBDN, SYS1, FXYD4, DBN1, TATDN3, TOE1, CTXN1, TONSL, MTRES1, EBF4, FAF1, CTHRC1, SPINK8, PHF24, GLRX3, TMEM219, MCM7, MB,
SLC14A1, NAT10, CHTOP, GDF15, C12orf57, ZSWIM9, SLC25A32, NMT1, TARBP1, EVC2, PPP4R2, EGLN1, MYO1B, HEXIM1, LMNB2, UVSSA, TMEM164, MAGED2, SH3RF3, GDNF, ONECUT2, CDKN1C, ADGRG6, SLC2A13, RBP4,
SLC38A2, STMN1, RRP15, HMGB1, ANKRD10, PATZ1, PRMT1, MEST, RWDD2B, PLOD1, LUC7L, C5, TTC3, MTX3, N4BP2, EXOSC7, FSCN1, NGEF, ZBTB7C, SIRT4, PARD6A, DLGAP1, HERC3, CARS1, CISD2,
LBH, ABTB3, ALDH1L2, CRABP1, EEF1AKMT2, U2AF1, GRIA1, ARHGEF25, PPARA, TARS1, ATP2A3, EPM2AIP1, PLEKHG5, MAD1L1, SLC4A8, CDYL2, TAGLN, TSPAN18, EBNA1BP2, PDP2, SDC1, NKAIN1, MXD4, TLL1, KCNIP2,
FKBP14, DCK, BEND3, PLEC, FBN2, CHRDL2, HOXD11, SDK1, G0S2, CCNE2, KRT19, ARHGAP44, ZNF608, PPIE, ADAMTS15, MTFR1, ACSL1, FRAS1, HERPUD1, ACOT12, DCTN3, CTNNBIP1, LRRC8B, MTHFD1L, DUSP28,
DENND3, COTL1, KCNK5, PFKFB3, ECM1, C18orf54, ACO2, ZCCHC3, ARFIP1, ABCB8, PLIN5
